# YBX1

Organism: Homo sapiens
Source: Harmonizome dataset CM4AI KOLF21J CRISPRi Gene Perturbation Atlas
Set type: gene perturbation
Association: gene-gene perturbation associations by differential expression of gene A following perturbation of gene B
Measurement: gene expression by RNA-seq

Y box binding protein 1.  (NCBI Entrez Gene Database, 4904)

Increased expression (268):
SLC5A2 GRXCR1 OR2A12 BOLL LRRC43 KCNE2 NT5DC4 RIPPLY2 CLIC5 MYL7 GTF2A1L MROH5 NUPR1 KCND1 ADAMTS18 CELA2A OR2A14 TACR2 SPOCK2 ABLIM3 DIPK2B NTSR1 PLPP4 PPBP DBH
GPD1 APOL4 OR8D4 PITX2 WFDC10A PIK3R6 PATE2 GALP HPR FGF9 FGF6 THPO APOL1 ANXA10 SLC22A6 TUBAL3 SNTN TRPM1 GOLGA7B CCNO ZNF319 CETP HEPACAM CHAD MEOX1
TCN1 GPRC5D DNAH8 TNFRSF19 TNFRSF17 TBX22 KCNMB1 TRIM72 UBE2U C3orf22 DEFB124 C1orf141 MS4A15 FOLR1 OPRL1 TMEM176B CHADL MUC6 LILRA2 CXorf65 GJB1 ENPP7 SLC16A8 PVRIG MROH6
C21orf140 ITK NXPE2 FOXJ1 EDAR LOC102724877 RAMP3 SPEGNB MYO1G CLDN2 F2 SOWAHB ISM2 LONRF2 OASL CCIN GGT6 CLDN9 MAP3K7CL CFB CRHBP GGTA1 AGAP2 SULT1E1 ITGB3
CTXN2 ASIC4 H3-5 PTPN20 ZNF596 ZFP92 SULT1B1 CES4A COL17A1 DHH WNT7A PCDHGA3 PRTN3 FLRT3 CYTH4 PNMA6E IRF2-DT STRC DENND2D MEIOSIN IL25 PCDHAC1 POU4F1 MSANTD5 ROS1
CBLIF NKX6-2 SLC25A34 EFCC1 LGALS14 ORM1 ALDH3A1 MCHR1 STX11 DEFB134 PLEK2 NIM1K STARD6 TMEM132E FNDC1 GAL3ST2 SCGB1A1 IL12B PLB1 ACSM4 SHOX PRRX1 CCR9 ADGRF3 SLITRK6
EXOC3L1 NELFCD EFCAB3 TBXA2R TBC1D10C SLC32A1 ABCC11 SPATA3 CPA2 MAMLD1 SLC2A2 FMO2 DOK7 MKRN3 NPIPB8 SYT15 ABCA9 NOX1 REP15 C2orf66 HLA-DMB CFAP74 PABPC1L2B CMKLR1 ZNF408
HERC6 CRACR2B TCEAL8 PLEKHA8 LMO2 ANK3 RPS10 PPP4R2 DSP HSD11B1L SAT2 NPL LRRC61 HSPB6 TRPM4 CNR1 TBC1D10B NAT9 ZNF785 TANC1 NPHP1 LINC02560 GADD45GIP1 NT5M PTCD2
SNX18 ALPK2 ARHGAP18 KLK11 CNBP CDK16 LPAR1 GART RSRC2 CCDC127 ZNRF3 MIF HPCAL4 CD72 LRP1 C3orf52 UBXN1 DESI2 DOP1B SLC25A48 AHNAK ZFP62 SYT16 FAM124A SLX4IP
TBC1D13 FAM110C LDLRAD2 FOXA2 ABCG8 TSLP DRD3 RTBDN MAP3K19 GABRR1 SLC25A18 PYGM COQ10A PLCXD2 RBL1 RPS29 UBE2L6 SEMA4A SVIL OARD1 KIF26A DDX1 MVP PNMA8A FUT1
DBT PIM2 SIMC1 SH3RF1 CBL SACK1D PDGFRA RAPGEF1 PELP1 VPS13C LRRC2 NOS1AP AKR1E2 DUSP12 TMEM54 STON2 CCDC169 KIF2C

Decreased expression (137):
YBX1, DGAT2, HCLS1, FCRL5, XKRX, KLF4, RPL6, METTL24, TSKS, RAD21L1, SLC47A2, LY6K, SCN7A, SP100, CCDC121, ZNF534, AXDND1, FAM43B, TMIE, DDTL, HAL, OR1F1, TMEM229A, IRGM, CHRNA9,
NMBR, INSL3, OR2A42, RAB18, GPRC6A, CIITA, RGPD1, ADRA2B, MYOCOS, MORN5, RSPH4A, CTXND1, ADAM29, GAGE10, SAMD5, RAG2, SMIM41, CCDC83, OSER1, TYW3, PRLR, CAB39L, MPV17, DUSP19, PPM1B,
ZNF837, AP2B1, CCDC71, DOCK11, LGI2, INIP, AAMP, NCOR1, CDV3, HACE1, CREBBP, SFI1, PDSS1, ALYREF, SPDYE10, FSCN3, SYPL2, PTGR3, CLPSL1, PCBD2, NDUFS4, OGDHL, ATF4, PCDHA6, NR2C2AP,
BHMT, TAF7, CRLS1, MAP3K7, ARHGAP35, OLFM1, IGFBP5, DENND1C, TBC1D2, NUMA1, FAM110B, MAPK13, EFCAB11, TMEM39B, PARP4, RNF38, DNAJC9, FAM13C, ZNF846, GSPT2, TRIP4, OXCT1, PDE5A, ZNF773, GCNA,
ADI1, APOBEC2, JPH2, OPLAH, SCT, FZD3, NPAS3, EIF2AK1, SLC26A6, NRIP1, ZC3H13, GANAB, SMN1, MAPT, CCSAP, FAM161A, DOP1A, UBE2K, CUL5, RPUSD3, BNIPL, RASEF, UPF3B, GEMIN4, CUBN,
CCDC88A, E2F6, NPAS2, ALDH18A1, PLPPR5, C6orf52, RNF4, CDC34, LOXL1, GLMN, FAM133A, MCCC1
